Ataluren_NCI-H2030
Homo sapiens, Harmonizome dataset Tahoe Therapeutics Tahoe 100M Perturbation Atlas

Ataluren perturbation in NCI-H2030 cell line (Tahoe Therapeutics)

Set type: drug perturbation
Association: gene-drug perturbation associations by differential expression of gene following drug perturbation
Measurement: gene expression by RNA-seq

Increased expression (100):
- AKAP12 (A-kinase anchoring protein 12)
- HSP90AB1 (heat shock protein 90 alpha family class B member 1)
- TM4SF1 (transmembrane 4 L six family member 1)
- BIRC3 (baculoviral IAP repeat containing 3)
- HNRNPA1 (heterogeneous nuclear ribonucleoprotein A1)
- HSPA8 (heat shock protein family A (Hsp70) member 8)
- HNRNPA2B1 (heterogeneous nuclear ribonucleoprotein A2/B1)
- NPM1 (nucleophosmin 1)
- MKI67 (marker of proliferation Ki-67)
- MYH9 (myosin heavy chain 9)
- PDIA6 (protein disulfide isomerase family A member 6)
- CALR (calreticulin)
- ITGB1 (integrin subunit beta 1)
- TPM3 (tropomyosin 3)
- MT2A (metallothionein 2A)
- GRAMD1B (GRAM domain containing 1B)
- CFLAR (CASP8 and FADD like apoptosis regulator)
- EEF2 (eukaryotic translation elongation factor 2)
- ASPH (aspartate beta-hydroxylase)
- IGF2 (insulin like growth factor 2)
- PFDN2 (prefoldin subunit 2)
- KIF5B (kinesin family member 5B)
- TOP2A (DNA topoisomerase II alpha)
- RPL23 (ribosomal protein L23)
- ERRFI1 (ERBB receptor feedback inhibitor 1)
- YWHAZ (tyrosine 3-monooxygenase/tryptophan 5-monooxygenase activation protein zeta)
- SFTPA2 (surfactant protein A2)
- SPTBN1 (spectrin beta, non-erythrocytic 1)
- LANCL1 (LanC like glutathione S-transferase 1)
- DYNC1H1 (dynein cytoplasmic 1 heavy chain 1)
- HNRNPH1 (heterogeneous nuclear ribonucleoprotein H1)
- PLOD2 (procollagen-lysine,2-oxoglutarate 5-dioxygenase 2)
- FGB (fibrinogen beta chain)
- MCL1 (MCL1 apoptosis regulator, BCL2 family member)
- EEF1A1 (eukaryotic translation elongation factor 1 alpha 1)
- CXCL8 (C-X-C motif chemokine ligand 8)
- SET (SET nuclear proto-oncogene)
- CANX (calnexin)
- EIF1 (eukaryotic translation initiation factor 1)
- HNRNPU (heterogeneous nuclear ribonucleoprotein U)
- HSP90B1 (heat shock protein 90 beta family member 1)
- RPS12 (ribosomal protein S12)
- SAMD4A (sterile alpha motif domain containing 4A)
- DST (dystonin)
- GOLGA4 (golgin A4)
- NCEH1 (neutral cholesterol ester hydrolase 1)
- CAP1 (cyclase associated actin cytoskeleton regulatory protein 1)
- CENPF (centromere protein F)
- PSMD11 (proteasome 26S subunit, non-ATPase 11)
- BNIP3L (BCL2 interacting protein 3 like)
- PRKDC (protein kinase, DNA-activated, catalytic subunit)
- TFPI (tissue factor pathway inhibitor)
- RPL3 (ribosomal protein L3)
- RB1CC1 (RB1 inducible coiled-coil 1)
- ANLN (anillin, actin binding protein)
- NAP1L1 (nucleosome assembly protein 1 like 1)
- HNRNPUL2 (heterogeneous nuclear ribonucleoprotein U like 2)
- SERINC3 (serine incorporator 3)
- DNAJC5 (DnaJ heat shock protein family (Hsp40) member C5)
- TMED2 (transmembrane p24 trafficking protein 2)
- PM20D1 (peptidase M20 domain containing 1)
- ELL2 (elongation factor for RNA polymerase II 2)
- RAB6A (RAB6A, member RAS oncogene family)
- NUP58 (nucleoporin 58)
- SYNCRIP (synaptotagmin binding cytoplasmic RNA interacting protein)
- TAF15 (TATA-box binding protein associated factor 15)
- PSMC6 (proteasome 26S subunit, ATPase 6)
- NPC1 (NPC intracellular cholesterol transporter 1)
- HNRNPDL (heterogeneous nuclear ribonucleoprotein D like)
- ETS1 (ETS proto-oncogene 1, transcription factor)
- CCT5 (chaperonin containing TCP1 subunit 5)
- TNPO1 (transportin 1)
- KPNB1 (karyopherin subunit beta 1)
- APLP2 (amyloid beta precursor like protein 2)
- SP3 (Sp3 transcription factor)
- SFPQ (splicing factor proline and glutamine rich)
- MORF4L2 (mortality factor 4 like 2)
- HYOU1 (hypoxia up-regulated 1)
- SOD2 (superoxide dismutase 2)
- LAMC1 (laminin subunit gamma 1)
- YWHAB (tyrosine 3-monooxygenase/tryptophan 5-monooxygenase activation protein beta)
- CSDE1 (cold shock domain containing E1)
- IER3 (immediate early response 3)
- RICTOR (RPTOR independent companion of MTOR complex 2)
- DSE (dermatan sulfate epimerase)
- RPL30 (ribosomal protein L30)
- HSPD1 (heat shock protein family D (Hsp60) member 1)
- ZC3HAV1 (zinc finger CCCH-type containing, antiviral 1)
- RPS15A (ribosomal protein S15a)
- SF3B1 (splicing factor 3b subunit 1)
- DLGAP5 (DLG associated protein 5)
- RPS7 (ribosomal protein S7)
- CALU (calumenin)
- FTH1 (ferritin heavy chain 1)
- WDR43 (WD repeat domain 43)
- TFG (trafficking from ER to golgi regulator)
- PLEC (plectin)
- FGG (fibrinogen gamma chain)
- CALM2 (calmodulin 2)
- ARL6IP1 (ARL6 interacting reticulophagy regulator 1)

Decreased expression (100):
GAPDH, ROBO2, TMSB10, FTL, MKLN1, CITED2, GPRC5A, ACTG1, ARIH1, POTEF, BASP1, RPL19, PDE4D, MAP1LC3B, THSD4, PKM, FNDC3B, PARD3, TRIO, RERE, SIK3, VIM, HDAC9, FMNL2, S100A6,
RNF145, CNOT1, AKAP13, PUM2, RBM25, PABPC1, NEDD4L, TBC1D8, BABAM2, ASH1L, RPS5, SMURF2, FOS, COPA, FNBP1L, AP2B1, FOSB, DOCK4, USP3, IGFBP4, MAP3K5, MYADM, KCTD9, SHANK2, KCNQ5,
TXNRD1, TPD52, UBASH3B, ARHGEF28, IGFBP3, RBPJ, AHR, S100A10, BMPR1B, RPS16, SLC2A3, HMGA1, KYNU, SVIL, TMEM131, EFNA5, ZFAND3, UTRN, PFN1, SIPA1L1, UGCG, RASAL2, RYK, P4HB, RPL13A,
JMJD1C, TPI1, PRRC1, VDAC1, LGR4, RPL28, PTK2, TBL1XR1, KDM5B, CHD9, RPS6, TNRC6B, RPS15, IFITM3, NEBL, AK1, HLA-A, EGFR, SREK1, NFAT5, NQO1, RPS4Y1, SLC38A2, KDM2A, UBE2H
